Gene set: Dexfenfluramine-29 mg/kg in Water-Rat-Heart-3d
Species: Rattus norvegicus
Database: Enrichr library DrugMatrix
Set type: genes differentially expressed in rat or human cells and tissues after a compound
Resource: https://ntp.niehs.nih.gov/drugmatrix/

Up-regulated or higher (310):
Acaa2 Acadl Acot13 Acox1 Acsl1 Adamtsl4 Adora3 Adprhl1 Afg3l2 Auh Ahdc1 Ak3 Ankmy2 Ankrd9 Anxa5 Araf Arhgap21 Arl6ip5 Atp5mc2 Atp5pb Atp6v1f Bag3 Bckdhb Bnip1 Bola3
Bzw2 C1h11orf58 C1h19orf81 C1qbp Capn15 Cbx6 Ccdc141 Ccdc47 Ccnd2 Ccng1 Cd36 Cd63 Cdadc1 Cdc5l Cdv3l1 Cep85 Cept1 Chchd3 Chst10 Ciapin1 Cidea Ckap5 Clic5 Clybl Cmc1
Coa5 Copa Cops4 Coq10a Coq3 Cox10 Cox17 Cox18 Cox5a Cox6a2 Cpt1b Cpt2 Crat Cs Csde1 Cyb5b Cycs Cyp2e1 Dapk1 Dars1 Dctn5 Ddc Dek Derl1 Dhrs11
Dhrs7c Dmac1 Dnajb9 Dsp Dusp11 Dusp3 Dynll2 Echs1 Eci3 Efr3a Egln1 Egln3 Eif2s1 Eif4g2 Eif5b-ps1 Emc2 Ephx2 Ercc3 Fbxw5 Fh Fhl2 Fitm1 Fmc1 Galnt2 Gfm1
Ghdc Gja1 Glod5 Golga7 Gstp1 Hadh Hadhb Herpud1 Hibadh Hikeshi Hipk2 Hmga2 Hopx Hprt1 Hrg Hspa5 Hspa8 Hspb6 Hspb7 Hspb8 Ibsp Idh3g Iftap Inhbe Ints14
Isca1 Itga7 Ivns1abp Jam2 Jtb Kat2b Kcna2 Kdelr1 Kgd4 Khdc4 Klc1 Kmt5a Lamp1 Lamtor1 Ldha Ldhb Lhfpl6 Lias Ltap1 Maf1 Man1c1 Mapt Marchf6 Mat2b Mavs
Mcee Mcrip2 Med1 Mfn1 Mfn2 Mgat3 Mlycd Mpc1 Mrpl17 Mrpl18 Mrps23 Msl3 Mtus1 Mylk3 Myo1b Napa Naxe Ndufaf8 Ndufb10 Ndufb8 Nek7 Nit2 Nlgn2 Nnt Npc2
Nploc4 Nr0b2 Ntmt1 Obscn Ola1 Osbpl9 Pabir1 Pacsin2 Pcca Pccb Pcmtd2 Pdk1 Pdk2 Pecr Penk Pfkm Phldb1 Plaat3 Plekhb2 Plekhf1 Plin3 Pln Plpbp Plpp3 Plrg1
Pnpla2 Poglut3 Pole4 Popdc2 Ppfibp1 Ppm1b Ppp1cb Ppp1cc Ppp2r1b Ppp3ca Psmb7 Psmd2 Psme1 Psme4 Psmg1 Ptcd3 Ptges2 Ptp4a3 Pttg1ip Pxmp4 Rab12 Rabl6 Rack1 Raly Rcan2
Retsat Rexo2 RGD1561181 RGD1565889 Rgs5 Rhoa Rnf7 Rpl10 Rps15 Rps17 Rps3a Rrad Rras2 Samm50 Schip1 Sdhb Sdhd Selenop Septin2 Serf2 Sert1 Slain2 Slc12a7 Slc16a1 Slc25a20
Slc25a3 Slc35f5 Slc38a2 Slc6a8 Smad5 Smim7 Smtn Smyd2 Snrnp27 Spag9 Spcs3 Sptbn1 Srsf3 Strip1 Stx4 Stx7 Swi5 Tacr1 Tceal9 Tfam Timm21 Tle5 Tmed2 Tmed4 Tmed7
Tmed9 Tmem126a Tmem14c Tmem250 Tmem256 Tmem50a Tmem65 Tmem82 Tnni3k Tnnt2 Tns1 Tpd52l1 Trappc6a Trim72 Tspan12 Tspan3 Tubb4b Txlnb Txndc12 Txndc15 Ube2b Ube2j2 Ugp2 Unc119 Uqcrc2
Urgcp Urod Use1 Uso1 Usp14 Vdac2 Ybx1 Zbtb7a Zfp219 Zfp330

Down-regulated or lower (289):
Abra, Acadvl, Acss2, Acta1, Acta2, Actn2, Adam15, Adamts1, Agl, Akap4, Akt1, Alas1, Alas2, Alb, Anapc5, Anxa1, Arf4, Arf5, Arhgef7, Arid2, Arl8b, Armcx2, Asic3, Atf3, Atp5f1a,
Atp5f1c, Atp5f1d, Atp5mc1, Atp5mc3, Atp5mf, Atp5po, Babam1, Babam2, Baiap2, Bckdk, Brd2, Btbd1, Btf3, Btg2, C1qc, Ca14, Ca3, Calm3, Casq1, Cav1, Cavin2, Cavin3, Ccn2, Ccnt2, Cd48,
Cd74, Cdc42, Cfl1, Cib1, Cisd1, Ckm, Clcn1, Clu, Col14a1, Col4a1, Col4a5, Col5a1, Col5a3, Col6a1, Col6a3, Cops9, Cox14, Cox7a2l, Cox7b, Cox8b, Cryab, Csrp3, Cstb, Cxxc5, Dcn,
Ddi2, Decr1, Dennd5a, Depp1, Dnpep, Doc2g, Dusp2, Dusp7, Dync1li2, Dynll1, Ehd2, Eif5, Eln, Enc1, Etfb, Fabp4, Fam162a, Fhl1, Flna, Fos, Fth1, Furin, Gadd45a, Gask1b, Gc,
Gclm, Gda, Gnb1, Guk1, Habp4, Hand1, Hcfc1r1, Hhatl, Hk1, Hmgn1, Hnrnpk, Hnrnpm, Hrc, Igfbp5, Immt, Irf7, Itm2c, Itpa, Kcnk3, Kcnt1, Klhl41, Pnp, Kmt2b, Lamb1, Lamtor4,
Laptm4b, Larp4b, Ldb3, Ldhal1, Lgals1, Lgals3bp, Lmcd1, Lmod2, LOC100910973, LOC685548, LOC690109, Loxl1, Ltbp4, Luc7l2, Macrod1, Marcksl1, Mdh2, Mfap5, Mfge8, Mgat1, Mgp, Mpnd, Mrfap1, Mrpl16, Mrpl28,
Mrpl4, Mrpl41, Mrpl42, Mrps25, Msrb1, Mxd4, Myadm, Mybpc3, Myl3, Ndufa10l1, Ndufa5, Ndufb11, Ndufb5, Ndufb7, Ndufs2, Ndufs7, Ndufv2, Nid2, Nipsnap1, Nme2, Nptxr, Nrep, Nudt4, Pacsin3, Paqr6,
Park7, Pcbp1, Pcolce, Pdlim3, Pdlim4, Pfdn1, Pgk1, Pgm5, Pkp2, Pla2g5, Plbd2, Plcg1, Plec, Pmm2, Podxl, Postn, Ppp1ca, Ppp1r9b, Prc1, Prpf6, Prph, Psma4, Psma6, Psmb4, Psmd4,
Ptgfrn, Ptgis, Pth2r, Ptpa, Pts, Pxdn, Pxmp2, Ramp2, Rarres2, Rhoc, Rnasek, Rnpep, Rpl23, Rpl29, Rpl32, Rpl39, Rpl6, Rpp14, Rps11, Rps20, Rps6, Rps8, Rpsa, RT1-Da, Rtl8a,
S100a16, S100a4, S100b, Scp2, Sdcbp, Selenow, Sh3bgr, Slc25a4, Sln, Smpd1, Snrpb, Snw1, Sorbs1, Sparc, Sparcl1, Spink8, Spop, Stmn1, Sub1, Dst, Tagln, Tagln2, Tarbp2, Tardbp, Tbca,
Tcp1, Tcp11l2, Tfrc, Thada, Timm13, Timm8a1, Tmcc2, Tmod3, Tnfrsf12a, Tnfsf12, Tnni3, Tpm1, Tpm2, Tpm4, Tppp3, Tpt1, Trap1, Tsc22d4, Tubb5, Txn1, Txnip, Uba2, Ubl3, Ucp2, Uqcrh,
Usp28, Usp5, Vegfa, Vegfb, Vim, Wdr1, Wls, Wsb2, Xirp1, Ybx3, Zeb1, Zfand6, Zfp36, Zfp36l1
